Organism: Homo sapiens
Source: Harmonizome dataset Tahoe Therapeutics Tahoe 100M Perturbation Atlas
Set type: drug perturbation
Association: gene-drug perturbation associations by differential expression of gene following drug perturbation
Measurement: gene expression by RNA-seq

Increased expression (100):
- POTEF (POTE ankyrin domain family member F)
- VEGFA (vascular endothelial growth factor A)
- IGFBP3 (insulin like growth factor binding protein 3)
- PABPC1 (poly(A) binding protein cytoplasmic 1)
- NDRG1 (N-myc downstream regulated 1)
- MYH9 (myosin heavy chain 9)
- SAMD4A (sterile alpha motif domain containing 4A)
- TSC22D2 (TSC22 domain family member 2)
- P4HB (prolyl 4-hydroxylase subunit beta)
- SLC2A1 (solute carrier family 2 member 1)
- MSN (moesin)
- EEF2 (eukaryotic translation elongation factor 2)
- LIMCH1 (LIM and calponin homology domains 1)
- TPM3 (tropomyosin 3)
- TMF1 (TATA element modulatory factor 1)
- CALR (calreticulin)
- FN1 (fibronectin 1)
- EEF1A1 (eukaryotic translation elongation factor 1 alpha 1)
- FTH1 (ferritin heavy chain 1)
- KMT2C (lysine methyltransferase 2C)
- MDM2 (MDM2 proto-oncogene)
- ACTG1 (actin gamma 1)
- P4HA1 (prolyl 4-hydroxylase subunit alpha 1)
- PTK2 (protein tyrosine kinase 2)
- COPA (coat protein complex I subunit alpha)
- NAV2 (neuron navigator 2)
- KDM6A (lysine demethylase 6A)
- GRB10 (growth factor receptor bound protein 10)
- ENO2 (enolase 2)
- RCOR1 (REST corepressor 1)
- FAM13A (family with sequence similarity 13 member A)
- PPARD (peroxisome proliferator activated receptor delta)
- GPRC5A (G protein-coupled receptor class C group 5 member A)
- PLEC (plectin)
- GBE1 (1,4-alpha-glucan branching enzyme 1)
- CCNL1 (cyclin L1)
- GFPT1 (glutamine--fructose-6-phosphate transaminase 1)
- BRD2 (bromodomain containing 2)
- SEC23A (SEC23 homolog A, COPII component)
- HNRNPA1 (heterogeneous nuclear ribonucleoprotein A1)
- UBR5 (ubiquitin protein ligase E3 component n-recognin 5)
- JUP (junction plakoglobin)
- IRF6 (interferon regulatory factor 6)
- SUPT5H (SPT5 homolog, DSIF elongation factor subunit)
- BHLHE40 (basic helix-loop-helix family member e40)
- YTHDC1 (YTH N6-methyladenosine RNA binding protein C1)
- ITCH (itchy E3 ubiquitin protein ligase)
- DUSP10 (dual specificity phosphatase 10)
- KRT8 (keratin 8)
- EIF3A (eukaryotic translation initiation factor 3 subunit A)
- EIF5 (eukaryotic translation initiation factor 5)
- MACF1 (microtubule actin crosslinking factor 1)
- FNIP1 (folliculin interacting protein 1)
- PRRC2C (proline rich coiled-coil 2C)
- EP300 (EP300 lysine acetyltransferase)
- FHIP1A (FHF complex subunit HOOK interacting protein 1A)
- PPP1R15A (protein phosphatase 1 regulatory subunit 15A)
- FNDC3B (fibronectin type III domain containing 3B)
- ZNF148 (zinc finger protein 148)
- MACC1 (MET transcriptional regulator MACC1)
- HDGF (heparin binding growth factor)
- WAC (WW domain containing adaptor with coiled-coil)
- CCNY (cyclin Y)
- PLOD2 (procollagen-lysine,2-oxoglutarate 5-dioxygenase 2)
- ARRDC3 (arrestin domain containing 3)
- RPL3 (ribosomal protein L3)
- TAF15 (TATA-box binding protein associated factor 15)
- GOLGB1 (golgin B1)
- MCL1 (MCL1 apoptosis regulator, BCL2 family member)
- HSP90B1 (heat shock protein 90 beta family member 1)
- PHC3 (polyhomeotic homolog 3)
- EIF4G1 (eukaryotic translation initiation factor 4 gamma 1)
- EFNA5 (ephrin A5)
- SEMA3B (semaphorin 3B)
- HOOK2 (hook microtubule tethering protein 2)
- BBX (BBX high mobility group box domain containing)
- MYO5B (myosin VB)
- HNRNPC (heterogeneous nuclear ribonucleoprotein C)
- NUP98 (nucleoporin 98 and 96 precursor)
- WDFY3 (WD repeat and FYVE domain containing 3)
- SRP54 (signal recognition particle 54)
- AFF4 (ALF transcription elongation factor 4)
- KIF5B (kinesin family member 5B)
- HELZ (helicase with zinc finger)
- AGAP1 (ArfGAP with GTPase domain, ankyrin repeat and PH domain 1)
- LUC7L2 (LUC7 like 2, pre-mRNA splicing factor)
- HNRNPH3 (heterogeneous nuclear ribonucleoprotein H3)
- MARK3 (microtubule affinity regulating kinase 3)
- MKRN1 (makorin ring finger protein 1)
- DYNC1H1 (dynein cytoplasmic 1 heavy chain 1)
- GPBP1 (GC-rich promoter binding protein 1)
- POLR2B (RNA polymerase II subunit B)
- GSK3B (glycogen synthase kinase 3 beta)
- CDK7 (cyclin dependent kinase 7)
- ADAM9 (ADAM metallopeptidase domain 9)
- ANXA1 (annexin A1)
- SMURF1 (SMAD specific E3 ubiquitin protein ligase 1)
- ZMYM2 (zinc finger MYM-type containing 2)
- EIF4B (eukaryotic translation initiation factor 4B)
- FAM91A1 (family with sequence similarity 91 member A1)

Decreased expression (100):
HSPA5, GAPDH, TMSB10, UBC, S100A6, TPT1, ALCAM, S100A10, TM4SF1, RPL35A, RPL34, ASPH, ATP1B1, ITGA2, KRT7, FTL, PTMA, MT2A, RPL23, YWHAZ, SDC4, SQSTM1, RPS23, RPLP2, RPLP1,
DCBLD2, RPL8, IFI27, RPS27A, RPL32, ENO1, ZSWIM6, LAMC2, PARP14, HMGA1, RPS19, CD55, CCND1, RPL12, IFI6, RPL19, CALM2, ANXA2, LOC112694756, AHNAK, NUCKS1, RPS8, AREG, LMO7, TOP1,
RPS13, LDHA, RPS21, ARF1, CCNI, G0S2, HMGB2, GNAS, TMEM263, EPCAM, IFITM1, S100A11, KLF6, TACSTD2, COXFA4L3, RAB1A, NPC2, MYL12A, LY6E, ARL6IP1, RPS29, RPLP0, FAM162A, RPS24, RAD21,
SLC38A1, PLAU, IFITM3, ISG15, CD9, RPL31, RPS3, ZFP36L1, ABTB2, RPS14, SERPINB1, HIF1A, SP100, TKT, RPL27A, ELL2, RPL11, RPS16, EIF1, NAP1L1, RPS5, RPL9, EREG, HMGB1, ERRFI1

Set: Adenine_NCI-H2347
Adenine perturbation in NCI-H2347 cell line (Tahoe Therapeutics)
